LJP007 A549 24H-tyrphostin-AG-1478-0.12
Homo sapiens, Enrichr library LINCS L1000 Chem Pert

Set type: genes differentially expressed after treatment with a drug or compound
Resource: https://clue.io/

Up-regulated or higher (4):
INPP4B, STC2, CTSZ, PAN2

Down-regulated or lower (6):
JMJD6 SOX9 NR4A3 MAFB MXRA7 SLC25A6
